Gene set: CPC014 MCF7 6H-wortmannin-10.0
Species: Homo sapiens
Database: Enrichr library LINCS L1000 Chem Pert
Set type: genes differentially expressed after treatment with a drug or compound
Resource: https://clue.io/

Up-regulated or higher (37):
- ADCY3 (adenylate cyclase 3)
- AOX1 (aldehyde oxidase 1)
- BIRC2 (baculoviral IAP repeat containing 2)
- BMP7 (bone morphogenetic protein 7)
- CACNA1G (calcium voltage-gated channel subunit alpha1 G)
- CAPN10 (calpain 10)
- CCKBR (cholecystokinin B receptor)
- CCNA2 (cyclin A2)
- CCND2 (cyclin D2)
- CHRM3 (cholinergic receptor muscarinic 3)
- CLEC4A (C-type lectin domain family 4 member A)
- CRELD2 (CRELD disulfide isomerase 2)
- DACT1 (dishevelled binding antagonist of beta catenin 1)
- EBP (EBP cholestenol delta-isomerase)
- ELAC2 (elaC ribonuclease Z 2)
- FDFT1 (farnesyl-diphosphate farnesyltransferase 1)
- GNAI2 (G protein subunit alpha i2)
- GPER1 (G protein-coupled estrogen receptor 1)
- GTF2H3 (general transcription factor IIH subunit 3)
- HERC5 (HECT and RLD domain containing E3 ubiquitin protein ligase 5)
- HK1 (hexokinase 1)
- HTRA2 (HtrA serine peptidase 2)
- INE1 (inactivation escape 1)
- ITPR1 (inositol 1,4,5-trisphosphate receptor type 1)
- MAP2K5 (mitogen-activated protein kinase kinase 5)
- NVL (nuclear VCP like)
- PAGR1 (PAXIP1 associated glutamate rich protein 1)
- PDLIM2 (PDZ and LIM domain 2)
- PKP3 (plakophilin 3)
- PROS1 (protein S)
- PSMA7 (proteasome 20S subunit alpha 7)
- PTK2B (protein tyrosine kinase 2 beta)
- RAC2 (Rac family small GTPase 2)
- SORBS3 (sorbin and SH3 domain containing 3)
- TRAPPC3 (trafficking protein particle complex subunit 3)
- TRIM13 (tripartite motif containing 13)
- ZNF451 (zinc finger protein 451)

Down-regulated or lower (37):
NUSAP1, RNMT, HS3ST1, APOE, HOXA10, AFF1, BCL7A, TXNL4B, GRM2, OR10J1, TBX19, TEDC2, CALML5, GABRQ, ZNF586, CHMP6, PAK1, PCLAF, AGFG2, COBLL1, GH1, NREP, CXCR4, LPGAT1, AKR1B1,
DDX19A, ADRB2, RAI14, HUNK, TNIP1, BSPRY, ATP5PF, AGXT, CD7, CCL19, HSPH1, DDX28
